Set: BRD-K50212643
Species: Homo sapiens
Database: Harmonizome dataset LINCS L1000 CMAP Chemical Perturbation Consensus Signatures
Set type: small molecule perturbation
Association: gene-small molecule associations by differential expression of gene following small molecule perturbation
Measurement: gene expression by L1000 assay

Increased expression (227):
ASB1, PTPRF, NAA50, MTARC1, PPP4R1, TECTA, MEA1, AGFG2, ADD2, LBH, HTRA1, ADARB1, MXRA8, TCIRG1, BANF1, HDGF, BMP1, DSP, RBFOX2, SH3TC1, PKM, CD4, RGS4, CRYGA, KCNC4,
ILF3, DPEP2, DCAF8, CHKB, THY1, CNPY3, TBC1D13, COL7A1, ATXN10, PDLIM7, ANAPC2, ACOT11, SEPTIN7, TIMP4, DEK, COL18A1, NPRL3, S100A3, TCP10L3, COL6A1, CD2AP, TMEM147-AS1, ASGR2, DHPS, ARL4C,
PAN2, VPS45, CHRD, SLC14A1, CLCNKB, ANGPTL2, ATP13A3, MINK1, AMT, SDCBP, C1orf159, TPST2, DENND2B, UBR2, MPRIP, H1-6, LOXL2, PLOD2, AHDC1, KAT2B, SLC22A3, AHSG, VEGFC, NUP50, SLC29A1,
SLC36A1, PHKA1, ITGB2, PPP1CB, IQSEC2, CDON, LINC01278, COL6A3, DUSP9, ANKH, SHOX, LCN2, NFIX, SOAT2, GNA12, KCNH1, PLPPR1, MED20, FOLR3, ALDH1L1, MZF1, TAGLN, CACNA1H, DPYSL3, SLC12A5,
ACTN1, SCUBE3, NKX3-2, IGF2BP2, KIRREL1, MEGF6, GTPBP1, INA, NUAK1, SLC7A5, PTPRK, CDH16, KLF11, RAP1A, SRF, COL6A2, SUN1, COL5A1, ALX3, C1QTNF1, CHN2, COL1A2, MRPL2, PRKCI, F12,
MAK16, TGFB1, MEPE, CENPT, SRSF3, ALAS2, TSPO2, VOPP1, MAP1B, CAMSAP2, GCNT2, GNG13, EHD1, CFP, ARHGAP22, LINC00939, APBB1, KCNMA1, ZAP70, ARMCX2, CACNA2D1, TRA2B, SLC16A2, CMPK1, RNASE2,
PROP1, CAPN1, CPSF7, TREM1, TAFAZZIN, RGS16, PDE5A, MYL12B, ZNF862, EPX, FBXO7, CNNM1, FHL3, IGFBP1, POLDIP3, ZNF580, ARNT2, COL4A1, REPIN1, FZD7, PRR16, AHSP, CUL9, LOC155060, RSBN1,
NPTX1, GORASP1, CD33, THRA, ABCA1, FKBP1A, TATDN2, FYB1, ODAM, NMU, TPM1, HPCAL4, PMF1, IDH3G, GAS6, GSE1, DVL3, GFAP, CRMP1, P4HA1, LGALS8, GYPB, TP53AIP1, LRP5, EVC,
CD1A, WWP2, LIMD2, MAP3K11, SMARCA1, TNFRSF4, TRIM17, CPNE7, MTARC2, BRINP1, BICRAL, EN1, PADI4, ZNF281, SHQ1, CELSR3, ZNF532, RUSF1, PHF10, ZBTB18, PKD1, RHBG, MAN1C1, EPB42, CD1E,
NID2, RHOG

Decreased expression (178):
STRN ATP6V0A2 TIAM2 HEY2 IQCB1 TUBGCP4 KCNMB4 ADCYAP1R1 RAD52 RTCA RACK1 PROCR CNTN6 RPL11 UGP2 GNS CACNA1D DSC2 WIPI1 BORA BARD1 DNAJC10 CARD8 ZNF189 IL33R
NDNF CEP162 EDEM2 KIF3A ZNF277 CMAS CALML4 KIF5A LILRB4 THTPA WARS2 PSPC1 SEC61A2 OAS1 PTGER4 NDUFAF1 RPL13 RCBTB1 OSGEPL1 ZNF770 ZNF551 EIF1 GAREM1 PTCH1 TRPC6
PTENP1 MUC2 NRXN1 SGPP1 CDH5 PPM1D TBXT NUDT9 ZNF224 SCAND2P HEY1 SNRPD2 TEFM RPS27A AFF2 AGPS EIF2S2 SSR4 JADE3 MRPS31 LARGE1 ABHD17B C21orf91 AVPI1 TXNL4A
MARCHF3 GABPB1 SASH1 VWA8 ZNF250 PRRG4 TXNDC15 GTF3C3 CH25H RNF185 CARTPT NPY1R CASP5 AIFM1 ATP5PD SLC6A14 FLT4 ABHD18 SECISBP2 SLC1A4 NUBPL GPM6B MINDY2 PSAT1 ATXN2
TMEM33 PGR SLC24A3 GTPBP3 GDE1 PTGS1 IL36RN SLC17A3 CSNK1G1 RPL24 RAB20 CAPN6 CAPN9 PDE8A EMX2 ZKSCAN1 MXD1 ATXN3 ZNF557 CRYZL1 NUCB2 CERS6 TMEM176B PGCKA1 YOD1
MEOX1 MTHFD2 CFAP70 SLC27A2 RPL35A FEM1C TMF1 SLAMF7 ABCB1 IER3IP1 EPB41L3 INHBC ALDH1A2 ATXN7 CD200 SPATA7 IFI27 SLC39A8 SERPINA1 SEC61B PCK2 IARS1 RNFT1 RNF130 PTPRN2
FLRT3 DDOST KLF4 ZNF286A GPALPP1 OLAH NR2F2 PROSER1 SNAPC3 EIF1B RALGAPB ITGA6 DCAKD ME2 ZNF536 SAXO6 ZNF184 DFFB BCAS1 CEP41 WDR76 PGBD5 DEFB4A MMP26 UBE2V1
ZSCAN5A TMEFF1 TNFSF9
